# CRCGN012_HEPG2_24H:G13

Organism: Homo sapiens
Source: Harmonizome dataset Carcinogenome Chemical Perturbation Carcinogenicity Signatures
Set type: small molecule perturbation
Association: gene-small molecule perturbation associations by differential expression of gene following small molecule perturbation
Measurement: gene expression by L1000 assay

withaferin-a 20.0 um perturbation at 24 h in HEPG2 (Carcinogenome)

Increased expression (1000):
TENT4A, TERT, ST3GAL5, CIAO3, GHR, EDN1, FBXL12, SLC27A3, SHB, IL1B, IFNAR1, FUT1, PPP1R13B, GFOD1, IPO13, NR1H2, ATP11B, CPSF4, H2BC21, CCL2, CHAC1, PLA2G4A, ETS1, PTPRK, UBE2L6,
RAB21, HTRA1, FAIM, NOTCH1, GADD45A, CEBPD, ARL4C, TRAPPC6A, PTK2B, SQOR, SH3BP5, UBQLN2, LYN, TRIM13, MSRA, ALAS1, BPHL, SMIM40, PLP2, PRKX, ITFG1, DYRK3, PIK3CA, ARNT2, DFFA,
SOX2, NGRN, FGFR2, CAPN1, MAMLD1, SPINT1, PRR15L, BUB1B, SOCS2, TGFB3, EDEM1, GRB7, EML3, LPAR2, DPH2, BZW2, PTGS2, GPC1, RRS1, TFAP2A, CHST4, KIFBP, SYNGAP1, CHN1, TSC22D3,
STX4, FZD1, PAF1, JCAD, RAI14, TNFRSF11A, PNKP, ELMO3, APOBR, PHKA1, ACVRL1, TESK1, THSD4, CTSD, ADGRG1, SPSB1, TES, ZFP36, VPS28, CDC42EP1, FAM246A, CTNND1, TBXA2R, SMNDC1, SYP,
PTPN1, ZNF557, ADIRF, PMAIP1, CCNA1, MMP2, MUC1, EPN3, PLEKHF1, DFFB, RPS6KA2, CYCS, MAPK12, MTFR1, CCNH, CSNK1E, MMRN2, TRAP1, UGT1A8, DKK3, RAI2, MOCS1, WASHC5, CBR1, POLM,
EPN2, CAMSAP2, JAG2, TBC1D17, COG2, UPB1, BAMBI, DUSP4, MUS81, ARID5B, TOPBP1, STK10, C2CD2, MED9, RUSC2, HSF1, LIN37, ECM2, DGKA, PID1, CA7, RFTN1, ARHGEF7, FCHO1, CALCRL,
STARD8, SCN3A, PAFAH2, ITIH1, TIMP2, ADCYAP1, SUPV3L1, ATP6V1B1, CYB561, GAS6, ANXA1, SART1, MEF2C, STYK1, HLX, NR3C1, GBA3, LDOC1, GNL1, ADAM9, RAB11FIP2, TSPAN12, EHD2, IGFBP3, EIF2B4,
NPDC1, MAGI2, ACVR2A, ZNF350, EPHA3, DNM1, PRKCH, KCNK5, E4F1, RAC2, LRRC19, MSLN, CALHM2, GPER1, RGCC, LPAR3, PGAP4, CXCL2, PSME3IP1, RASL11B, SLC27A6, SLC22A2, ZIM3, OR10H1, PTPN14,
KCNS3, RHBDF1, KANK3, CLEC5A, PARP6, MYNN, GABRA4, PELI1, DPYSL3, RCBTB2, ZBTB48, RPUSD2, CNOT3, SERPINB2, SYNPO, TUFT1, NXPH3, PLA2G2F, ARHGEF9, KL, SEPTIN5, ANKRD6, HSPA1A, CBFA2T3, ZSCAN9,
CALM3, DUSP11, PTPRE, VAV3, EPAS1, CDH22, IL36R, BHMT, NT5E, ACSM2A, MOB3B, ADORA2A, TDRD12, ZNF180, TAF5L, SNX7, TMEM176A, LOC124904395, B3GNT3, CD9, INA, GRIK4, TNNT1, TAF1C, RIPK1,
ELMO1, EFCAB14, DENND1B, CACNA1C, PTMS, SULF1, NACAD, CYP4B1, PEX11A, OSGIN2, ZNF221, CD44, ERC2, BTK, HAO2, PPARG, EPS8L1, GC, NOL3, NNAT, DNMT3A, CYTH2, CAB39L, MAN2C1, HSD17B6,
ZNF215, ACE, ZNF787, ATP6V1C1, EXPH5, CLDN14, IKBKB, GRIN2B, TAF5, BLCAP, CPTP, HUNK, ITGA5, MMAB, ARHGEF16, IQGAP1, KERA, KDR, ZNF710, CCR9, CASP10, PRKCI, PCDHGA11, BAD, ZNF423,
ESRP1, TMEM109, PTPRF, CEMP1, RTN2, PPP1R14D, POU2F3, EML2, SLC26A6, IQSEC2, NHERF2, WDR91, SLC15A3, PRSS16, DPYS, ESM1, FZD10, EMCN, GHRH, FAM107A, TMEM158, NAXD, TRAPPC14, GPC5, PRKAG2,
DOCK4, SOX18, TRHDE, RAMP2, KCNA10, PHACTR1, HEBP1, SLFN12, KLHDC8A, PTPRB, KEAP1, SLC4A3, DENND2D, VAC14, FLT4, KIF26B, CDHR5, RHBDL1, OR2C1, PTPN7, ISYNA1, WDR46, IL20RA, RARG, DNAI4,
EXD3, TCIRG1, ENG, SNX13, LMAN1L, ZNF250, TMEM176B, ABLIM3, AKT3, IFT22, CHRNG, ARHGAP8, FBXL7, CAMTA2, LRRK1, SPON1, RAB43, FKBP4, CDC50B, ADH1A, PPP2R3A, NMRK1, PAPSS2, SDC1, TRHR,
FAABTP, MYBL1, TAB1, RNLS, CYP4A11, CD200R1, ABCF1, PECAM1, AJAP1, CCRL2, SLCO3A1, HABP2, ANGPT2, RAG1, NADSYN1, E2F8, HSPB3, CEP72, IRGQ, NTRK2, AOC1, NGB, TNFAIP8L2-SCNM1, SORCS3, NHLH1,
SPIDR, ZNF395, NXF3, MYCT1, FGF23, DUSP28, MSR1, GDI1, PPARD, HDAC9, GRIN2A, ZKSCAN4, TAS2R3, MMP24OS, CAPN5, KCTD5, IL1R1, DOHH, CDC42EP3, SLC6A12, ANO2, PCK1, ARHGEF4, TFCP2L1, HDGFL3,
PLCH2, SCN3B, GUCA2B, SORBS3, PICK1, RNF186, TAGLN3, OR10H3, ZMIZ1, LRRC17, CCL7, ZNF235, UPK2, ANGPTL3, FRMD4A, ZNF701, DRP2, WRNIP1, SPSB3, ARHGAP22, ADRA2B, MSI1, CEP70, SSTR3, RGL4,
SEMA5A, MYH14, RBPJL, RASA3, SH2D3A, CCN5, TNFRSF11B, LOC122526780, NENF, PRRG3, IL10RB, TRIM46, MYOF, PTTG2, FGD6, ARMCX5-GPRASP2, STARD5, CLEC10A, MYCL, SIRPA, COL8A2, PIK3R5, CPSF7, DNAJC17, KRT3,
RAPGEF1, TCTA, LIN7B, WNT7B, CYP17A1, SWAP70, RAPGEF3, THAP4, PRDM14, LEFTY1, TRIM8, IL1A, GNAT2, AP3B2, CDK10, SCN2A, STK38, GAL3ST1, RECQL4, VPS35L, DSCC1, NHERF4, ARHGEF15, PCLO, EMP1,
KIR3DL3, ULK1, IER5, OLFML1, CAMKV, LIMS2, LZTR1, AKAP5, TCL1B, TEK, FLT1, FMNL3, TP53BP2, LOXL1, EMC10, AMOTL2, KIR3DL1, ZBTB3, HPCA, GJB4, PKLR, SLC16A2, GJD3, MAU2, TBX1,
FTCD, GHSR, RBM41, RGS16, CDH5, ZBTB7C, IRF6, FRRS1L, ZFPM2, DEPP1, ZNF589, CACNA2D2, ACKR3, RNF115, SPTAN1, GPR63, MOK, LOC124900193, APCS, ZNF768, PALM, CXCR4, CLN3, ZNF34, RNF25,
VAV1, SLC6A3, CUBN, IMPG2, CELSR1, NCAPD2, KIAA0040, SIGLEC9, RBM8A, FAM234B, ZNF444, MAP7, REL, RNF19A, VRTN, PLXNB2, ICAM5, SYNDIG1, KATNBL1, GJB5, CTBP2, H2AC4, OMD, RNF44, PXDN,
SLC17A5, VGLL1, MEST, KANSL1L, SPATA7, CD2BP2, DCX, HTR1E, PODNL1, HPN, PRKCQ, LGALS9C, DPP4, PLEKHG6, SPIN2A, ZNF22, NMBR, BRME1, TOR1A, OTUB1, STC1, CPLX3, IVNS1ABP, PCDH12, NUP62,
DOK5, RAD51, MTMR3, RIMBP2, NDP, FOXH1, PMCH, CRLF2, CAVIN1, EPHB1, KIR3DL2, MYO5A, ZNF155, PLAAT2, EMILIN2, SAP25, LRIG2, CHKB, FBLN2, POU6F2, ZNF415, ZNF225, HPCAL1, DIPK2B, CABP2,
GATAD2A, RRAD, ZDHHC11B, TFDP3, NOTCH4, ZIC4, CTIF, CLIC5, TIMM50, KCNN3, NCOA3, EVC, SHARPIN, INSM1, SLC17A4, GREM1, UBR5, NAT8, GEMIN8, CRIM1, ZFR2, INSRR, DAPP1, JHY, DDX11,
EID1, ZNF16, TMEM40, KRT32, ANXA11, R3HCC1L, PTPN9, FBP1, BCO1, NCAN, SLC34A1, PLG, RASAL1, FGF18, CA4, LOC124904942, CLIP3, KCNA1, BAHD1, BAK1, PXDC1, EMP2, KDM8, KCNJ1, GGTLC1,
IRAG2, HPSE, NFKBIE, OPLAH, TRABD, CRIP2, SLC6A13, KLHL1, SDHA, SLC9A2, INHBA, ZFHX3, P4HTM, ANXA4, HERC2, PLSCR1, MEGF6, ANGPTL2, PODXL, AP3M2, BACE2, N4BP3, CCDC28A, CRY2, FEZF2,
THSD1, ROBO3, SYT13, STS, SLC13A1, FJX1, FAM124B, TWNK, AQP8, FST, SEMA6B, MCOLN1, ZNF331, FOLR3, ENTPD5, LRP2, QTMAN, LAMP3, KIAA0930, ZHX3, VTCN1, FPR3, H2BC17, SBNO2, ARHGEF28,
THBS3, PTCD2, LIFR, HOXB1, HECTD3, MN1, SNPH, PLXNA2, IL37, C8G, MSTN, RFX3, UPK3B, PTK6, S100A5, CEP15, NHLH2, ASPN, SPANXA1, B3GALT5, OPCML, BDKRB1, MILR1, TJP3, SIPA1L3,
HOXD1, WNT6, AQP1, UST, ITGA1, RASL10A, GRAPL, NPR1, NEUROG2, ZNF35, SCN8A, NTRK1, SRD5A1, ECHDC3, IKZF2, TYW2, NECAB2, VEGFA, PLAAT1, CLDN7, MAPK11, MOGAT3, ZNF132, XRCC3, ZNF696,
GJA1, RPS6KA6, ZNF74, KRTAP2-3, ZDHHC13, GRM5, EHF, CSF3, COL4A1, MC5R, H2BC9, MICAL3, PPP6R2, IL25, CHST1, NCS1, HTATSF1, SOX13, HPGDS, OR2B2, RGL2, CKMT1A, ZNF544, TBC1D31, ARHGAP11A,
ARPIN-AP3S2, G6PC1, LPCAT4, EVI2A, GPATCH2L, MGLL, ALX3, DMPK, PACS1, INTS1, AIPL1, NOVA2, ADAMTS12, KMT2D, RAB25, FABP3, MRPL37, HSPA4, ELF4, NRIP2, TLN1, IFT140, ALK, ACVR1, CDKL1,
MPC2, CYP2C8, DAGLA, ZNF613, USP3, BEST2, MLLT11, ILKAP, SPTBN2, DGKI, ABCA7, SMG9, B3GALT4, SOX17, SIX3, CHST12, ZIC1, ST18, SUGCT, TRIP11, GNA14, RORC, HCRTR1, DDAH2, FGF5,
ARFGEF1, USP53, MYBPH, FMO1, PRRG4, ZC3H3, MID2, CAMK1D, UNC13A, DOC2B, ZNF12, HSD17B1, FUT3, NCAPH2, LTB, CD300C, SLC20A2, LRRC15, CSPP1, PTPN18, NRP2, HCN4, PPP2R3B, H2BC3, HAO1,
ZKSCAN3, FKBPL, FBXL18, ZNF749, NRIP3, ARHGEF17, KCTD12, NUP153, GNA15, THBS2, XDH, HIPK2, NTNG2, PPRC1, KCNAB1, TRO, MSN, ABCA12, C5AR2, ALDOB, DCSTAMP, DTX4, AMHR2, EFCC1, ELOVL4,
ITM2C, DTX2, GFOD2, CC2D1A, HTR3B, CD24, COPZ2, DOK7, CHI3L1, SLC28A3, GPRC5D, DSE, INSIG1, NOX4, ATXN10, POLR3C, SSTR4, ERBB4, DOP1B, TMEM259, FOXL2, HOXC5, B3GAT1, SHC3, GJA4,
MT-ND5, KIF22, FRMPD4, YKT6, OSBPL3, ADORA1, SLC17A1, CPSF1, MYH15, FAT4, IL4R, USP47, FRMPD1, POLD1, RTL8A, SCN4A, BRS3, SRI, GFM1, TCF7L1, S1PR1, B3GALT1, ADGRB2, PTK2, ERVMER34-1,
FOS, NFE2L2, TCN2, ZNF816, ATP2A3, GJA5, CDC42BPA, SMPD2, B3GNT2, PHF13, ZNF665, MYBPC2, NDST3, PRDM12, H2AZ2, DGCR2, RUNX1, CSK, POLR1D, TRPV6, KLK8, FBXL6, AQR, CCDC9, LRRTM2,
SLC5A1, IRX4, HIP1R, FOXP3, SLC5A3, ZNF79, SV2A, MYH4, SPRED2, ASB1, LRTM1, WLS, RAD51AP1, AMELY, OMG, SLC30A1, SLC1A2, H2BC6, ZNF514, FCRLB, SCGB2A1, KCNK10, RNASE6, CYTIP, DGKB

Decreased expression (843):
LDHD, UBE3C, TCTN1, CD320, TSEN2, ZDHHC6, PPP2R3C, PGM1, TIMM9, BCL7B, DNAJA3, ENOPH1, EAPP, TM9SF2, SDHB, MRPS2, TRAPPC3, ARFIP2, USP6NL, HSD17B11, CNDP2, MYC, ETFB, GET1, FASTKD5,
CDC20, GAA, CRYZ, PGAM4, HERPUD1, SLC35B1, ATP6V0B, ANXA7, NT5DC2, SLC35F2, STUB1, GTF2A2, BDH1, IARS2, DHRS7, MRPS16, B4GAT1, NNT, PSME1, CCP110, PRCP, RNASE7, THAP11, CLTC, ST6GALNAC2,
HDAC2, MNAT1, CDC25B, LBR, CCDC86, PDIA5, BLMH, TXLNA, P4HA2, FABP5, RPS4Y1, MBNL3, STK25, TWF2, G3BP1, LYPLA1, STAMBP, TATDN2, CEBPA, ACOT9, TARBP1, IBTK, CASC3, TMCO1, DYNLT3,
ZW10, GALE, AKR7A2, LAGE3, LRPAP1, BST2, STMN1, BUD23, CDK6, CARMIL1, RPS6, CRTAP, KDM3A, CHPT1, TCEAL4, CHMP6, FAM216A, PGRMC1, ANO10, PTGES3, AFG3L2, ASCC3, RAB4A, PPP1CA, PSMB1,
CCNA2, MAP3K4, CDK4, FZD7, PCBD1, AKAP8, SNX6, ELAVL1, ASF1B, RPS29, LRRC20, GNAS, RPS12, CST3, CHEK1, MRPS7, BLVRA, UTP20, PSMG1, DHX29, SEC23A, RGS2, PSMD10, RPS27, PROS1,
ANKRD17, SEC61A1, SRPRB, PCCB, GLB1, IFRD2, GNPDA1, ADO, RPIA, MELK, CNPY3, EED, GDE1, RPS3A, CPVL, YME1L1, IFT81, PEBP1, JPT1, AMDHD2, CASP3, ID2, TFB1M, WDR1, CCDC59,
KDELR2, TMEM147, MORF4L2, PSMA3, UBB, RPL23A, INTS3, LOC124907782, CAPN7, BNIP3, LYRM1, RPS26, CASP7, ATOX1, RPL41, AAR2, P4HB, COPS4, COMMD1, MKRN2, CMC2, OTUD3, S100A9, CCT4, PAFAH1B3,
ALDH18A1, RPS23, FOXO4, SELENOF, RBBP4, GLRX, MRPL42, RAB5IF, RXYLT1, ATP5PD, TMX1, C2CD5, GCSH, POLD4, ANXA6, SACS, ADI1, RPS18, UBP1, DAZAP1, NDUFA1, RPL21, KRT10, BCAS3, ATP1A4,
PRPF39, MRPL23, CNIH1, MGST2, VAT1, PRR7, GRWD1, RPL9, EIF4EBP1, SEC61B, COPZ1, YTHDF1, RTRAF, SLC35H1, EEF1A1, RPS15A, HSP90B1, PLOD3, TMEM135, LRBA, RPL17-C18orf32, PPA2, ATMIN, DCTD, POLA1,
TOP2A, PMPCA, TRPC4AP, OXSM, RPS8, RPL39, SF3B5, PPIA, RPL27, RPLP1, RPS10, TTC1, SLIRP, GRSF1, SRP54, RPS15, YTHDF2, SNRPC, RFX7, CAPNS1, RPL7, RPL32, RPS7, NCK2, CDC123,
RPS4X, MSRB2, RPLP0, RELB, DNMT3B, UBE2N, SNX17, SUB1, EMC8, SYNGR2, MRPL19, DIABLO, IPO5, RPS27A, CTNNAL1, RPL7A, PARP1, IQGAP2, ABCB6, VAPA, ALDOC, COQ2, MRPL12, EDF1, HEATR3,
DCPS, RPS16, CAPZB, RPS13, ATP13A2, RPN2, PIP5K1B, PDIA6, RPS2, SUZ12, NFAT5, RPS17, RBM15B, LOC128031832, NDUFC1, FKBP3, SKIC2, RPL36, ARPC1A, GPS1, KIF14, TMED2, TUBG1, PRDX4, RPL18,
SBNO1, NPLOC4, NIPSNAP1, NAP1L4, CDKN3, ATP1B1, XPC, USP33, EIF4B, SERBP1, TCERG1, ABCE1, ACTR10, PIP4K2A, MAGED1, SMIM10L1, S100B, STAT1, ACTG1, PLOD1, PPP1CC, ODAM, SLC25A46, MICU2, CDA,
GNAI2, MUL1, RPS19, B2M, MBIP, G6PC3, SSUH2, BNIP2, JMJD6, ALG6, RPA3, ITGAE, MAP3K1, PTS, YRDC, RPL27A, ISCU, GTPBP8, ZBTB25, TESC, MUC7, NUBP2, CNPY2, ADGRE5, ARPC5,
HNRNPH2, IDE, ETV4, E2F6, PRKCZ, RPL18A, HLA-DMA, SLC25A36, RAB22A, KDM1A, SRSF9, TSPAN3, TXNDC5, WTAP, STT3A, FBXL4, ZNHIT3, TPT1, ANAPC5, GCNT3, ZNF443, LPGAT1, DNAJC1, TGFBR2, MDH1,
ZBTB35, PIP4K2B, FBXO7, PMF1-BGLAP, MEMO1, GTF2E2, VKORC1, ZMYM2, EIF4H, TRAF1, OAZ1, UBC, DDOST, TRMT5, SPAG7, POLR1A, MLEC, TMEM106C, UQCR10, HACD3, RPS24, GPATCH8, TBP, SIX1, DSG2,
LDHA, SNRPF, DEXI, MARCKSL1, BAG2, UAP1, IFT52, CHCHD3, RPL36AL, CNOT9, CDK7, EPRS1, PPP1R8, THYN1, UROS, TCEA2, TBC1D16, RPL13A, IER3, RPL29, PITPNM1, ATP6V1G1, PRKAR1A, HSPA5, GEMIN2,
CASK, OXLD1, SEC13, RPL19, ZDHHC18, RAN, ARF1, RSRC1, IMPDH1, FTL, TIPIN, SRSF3, SMC5, CDC42, HDAC1, RPL34, RPL6, USP1, PSMD12, NUS1, DMAC2L, HELZ, LTF, DUS1L, RPL36A,
NDUFB3, POLR3D, CEP43, NPC2, RALB, ASPSCR1, HSF2, NFIL3, RPS21, ALDH9A1, BIRC5, HACD1, MANF, PRELID3B, RPL30, CCT7, CSAD, SERF1A, CTR9, MAPK1IP1L, ECHDC1, IARS1, C1RL, HLA-DRB4, SDHC,
SCAF8, DPM1, KPNA3, DTYMK, PSMA5, NUP43, HMGA2, APOA1, MPZL1, AKR1B10, GMPPA, UCK2, ATP5F1A, PLAGL2, MRPL46, RBBP7, MSX1, KRT17, DET1, EHBP1, FOSL1, ARL6IP5, ABHD4, POMP, STX17,
AGMAT, TMEM258, GOLT1B, LGALS3BP, SEPTIN6, SKIC8, C5, PARL, PTPN12, DDB2, UQCRQ, FPGS, NPC1, CHCHD2, TIMM17B, NUP210, SSR2, SSR1, PLAC8, NR1D2, COCH, MYDGF, CAPZA2, PXMP2, G3BP2,
ANP32B, PABPC1, NUP54, PHGDH, PLS1, PIK3R4, BNIP3L, PTGDS, PTP4A2, COX17, SRSF2, NIPSNAP2, CSTF3, SRRD, ITGB1BP1, LANCL1, POP5, CRLF3, RPL35, LHPP, HCFC2, PPP1R2, HMGN1, CXCL8, SPAG4,
USO1, PRPF19, PCM1, SUV39H1, ENDOG, SET, RSL24D1, PIK3R1, DNAJC8, GAPDH, GYG1, LAIR2, CANT1, BCLAF1, TMED10, PAICS, TMEM59, CHEK2, PRRC1, SLC19A2, SELL, SLC2A8, LSM3, KANSL1, PRPSAP1,
CHST11, IFITM2, NELFB, EMID1, IDH3A, CSTF1, LARS2, REV3L, RPS11, DHRS11, GPN3, DNAAF2, GRPEL1, ISCA1, GATB, ABCF3, NEDD8, TMEM11, RSAD1, SPDEF, PPT1, PHB1, NFS1, ATP6V0C, APTX,
MRPS33, GRB2, SAP30, SOBP, RPL37, HSPD1, ECHS1, MZT2B, CNOT7, PUM2, DLAT, UTP3, CENPX, PDE3B, AUH, KIN, RPS6KC1, RHOF, DNAJB1, DCLRE1A, EEF1B2, TUBA1B, UBE2NL, MAPK6, UGDH,
RPL11, ARF5, PRUNE1, PEX12, PPP2R2A, EIF4E, COPS7A, ASB9, GNG5, SNAPC1, GLT8D1, TERF2IP, PRPF18, ISOC1, IFT25, U2SURP, GYS1, MPHOSPH9, TIMM23, WAPL, CLTA, EGR1, CALR, LRP10, JADE1,
ERP29, C1S, CGRRF1, NCOA4, LSM6, LAMP2, SLC25A4, SSNA1, ANXA3, MED4, CTSG, BZW1, ATP6AP2, POTEF, DENND5A, GCFC2, PCBP4, TACC3, MEAF6, AZIN2, P3H1, PCNA, GPC3, TMA7, SERPINF1,
ETV1, ARGLU1, ARL6IP4, COG4, RAD23B, GTF2H2C, TXNRD1, MTTP, GRAMD1B, PCNP, NFKBIA, EMC6, MRPS35, BIN3, ATRAID, TZMP1, PSMD7, PCDHB11, NUTF2, TCN1, ZNF274, ELF2, MMP24-AS1-EDEM2, MIS12, SYNGR3,
GYG2, RCHY1, DUSP13A, NUDC, PSMD8, PIGK, ARPC3, TIA1, MED28, DCBLD2, WDR77, RPL38, TPGS1, RHOA, SLC9D1, GMDS, ZNF518A, CHMP7, LPO, GSTO1, MRGBP, ERH, UBE2E1, MT2A, RPL5,
FAM222B, TRA2B, VDAC1, SRSF10, S100PBP, CMPK1, AGA, PTER, ANKRD40, GTF2IRD1, RETSAT, LOC112694756, ATP6V0E2, NAALAD2, CDK2AP2, ARCN1, DLGAP3, MAGT1, WDR43, TARBP2, GSTM2, DSN1, ADGRG2, MFSD1, SRMS,
MAN2B1, DDX46, CAPRIN1, RNF220, SRFBP1, RNF4, REST, WASHC3, MSL1, TUBA1C, ASAP1, AKT1, NUP37, SNX24, DDX19A, AKAP11, IER2, TRAM1, RFK, SHOC2, MRPL34, REEP5, NINJ1, MCFD2, SDF2L1,
CD151, ATP5F1C, MGST3, DEPDC1, TYRP1, TSC22D4, PEPD, MTHFD2, CBLL1, P3H4, RNPS1, TBC1D3G, HDDC2, PSMB7, DDX54, MLLT10, ERO1A, SZRD1, RPL12, AKR1D1, ALG5, FXN, DEK, METTL9, CIDEC,
ANP32E, ZNF207, BLOC1S1, EML4, PRPS2, VMP1, LSM14B, RFC2, ITGB5, CA14, LSM4, TRAK2, HSPE1, NEK4, APOA2, MPPE1, RGN, HINT1, TNNC1, UGCG, RNF114, POLR2I, SRSF6, IGFBP1, UFL1,
PSMB3, UBE2A, DENR, SLC25A3, SMYD5, EGLN1, RPL26L1, XPO6, ZMPSTE24, DHFR, VCPKMT, MLANA, ZNHIT6, MAGED4B, CENPN, ZNF83, PPM1H, RPS27L
